7d LNX
Rattus norvegicus, Enrichr library TG GATES 2020

Set type: genes differentially expressed in rat or human cells and tissues after a compound
Resource: https://toxico.nibiohn.go.jp/english/

Genes (1267):
Aadac, Aarsd1, Abat, Abca1, Abca8, Abca8a, Abcc2, Abcc8, Abcd1, Abcg2, Abhd1, Abhd2, Abhd3, Abi1, Ablim1, Abtb3, Acad8, Acadm, Acat1, Dap, Acer2, Acer3, Ackr3, Acly, Acot13,
Acot2, Acp3, Acp5, Acsl1, Adam23, Adamts7, Adap1, Adgre1, Adgrf5, Adgrl1, Adgrv1, Adhfe1, Adipor2, Adora1, Adora2a, Adra1b, Adss1, Adtrp, Aff4, Afg1l, Afmid, Agtr1a, Akap5, Akap9, Akr1c8,
Akr1e2, Akr7a3, AKR7A5, Aldh18a1, Aldh1a3, Aldh3a2, Aldh5a1, Alg3, Alox5ap, Als2cl, Anapc2, Ankh, Ankrd28, Ankrd46, Ankrd50, Ano9, Anp32a, Anxa1, Anxa3, Aoc1, Dao, Aox1, Ap1s3, Apbb1ip, Apoa4, Apobec1,
App, Appbp2, Aqp11, Aqp8, Arfgef2, Arfip2, Arhgap24, Arhgap25, Arhgap42, Arhgap9, Arhgdib, Arhgef18, Arhgef19, Arhgef37, Arhgef7, Arl11, Arl6ip1, Armc9, Armcx3, Arpc1b, Asah1, Asap2, Asns, Aspa, Aspdh,
Asrgl1, Ass1, Tat, Atf4, Atg16l2, Atosa, Atox1, Atp1b1, Atp8a1, Atrx, Atxn2, Atxn7l3b, Avpr1a, Awat1, Axin2, B3galt4, B4galnt1, B4galt1, B4galt5, Babam1, Bag3, Banf1, Batf, Bbox1, Bbs2,
Bcl10, BCL2A1A, Bcl3, Bcl6b, Bdh1, Bdh2, Bet1l, Bhmt2, Birc2, Bkgd, Bmf, Bmp6, Brd4, Brwd3, Bst2, Btbd2, Btg3, C18h18orf54, C1qa, C1qb, C1qtnf1, C1rl, C1S1, C2cd2, C2h4orf46,
C4bpa, C4bpb, C5ar1, C8h11orf65, C8h11orf71, Ca3, Cacna1f, Cadm1, Calu, Camsap3, Cap1, Capg, Caprin1, Caprin2, Card14, Cars1, Cars2, Casp1, Casp6, Casp8, Castor2, Cav2, Cbll1, CBM2, Ccdc107,
Ccdc85c, Ccl21, Ccl6, Ccn2, Ccnd1, Cd163, Cd200r1l, Cd300a, Cd300c2, Cd320, Cd38, Cd4, Cd44, Cd48, Cd53, Cd5l, Cd63, Cd68, Cd74, Cd86, Cd99l2, Cdc25b, Cdc50b, Cdh2, Cdip1,
Cdkn2aip, Cds1, Cebpd, Cebpz, Cela1, Celf1, Cemip2, Cenpk, Cenpm, Cep152, Ces1d, Cfd, Cfl2, Cgn, Chac1, Chd1, Cherp, Chi3l1, Chic1, Chmp4c, Chpf, Chsy1, Chtf8, Cib2, Cidea,
Cideb, Cimap1b, Cks2, Clba1, Clcn3, Clcn5, Clec12a, Clec4a3, Clec4f, Clec7a, Clic1, Cma1, Cmbl, Cmc1, Cmip, Cmtm7, Cmya5, Cndp1, Cnga3, Cngb1, Cnksr3, Cnpl, Col4a1, Col4a5, Col5a2,
Colec12, Coq10a, Coro1a, Coro1c, COX20B, Coxfa4l3, Cped1, Cpne8, Crebzf, Creg1, Creld2, Crem, Crnkl1, Crot, Cry1, Cryl1, Cryz, Csad, Csf1r, Csf3r, Csnk1d, Cst7, Ctdsp1, Ctdspl2, Cth,
Ctla2a, Ctps2, Ctss, Ctsz, Cxcl1, Cxcl14, Cxcl16, Cxcl9, Cyb561, Cyb5r3, Cyba, Cybb, Cygb, Cyp17a1, Cyp26a1, Cyp26b1, Cyp2d3, Cyp2d4, Cyp2e1, Cyp2f4, Cyp2j3, Cyp2u1, Cyp3a23-3a1, Cyp3a9, Cyp4a1,
Cyp4f1, Cyp4f17, Cyp4f6, Cyp51, Cyrib, Dab1, Dab2ip, Dcaf11, Dcaf17, Dcn, Dcxr, Ddc, Ddi2, Ddx21, Defa5, Dennd2a, Dgkd, Dguok, Dhx36, Dio1, Dlg3, Dmgdh, Dnajb14, Dnajc24, Dnph1,
Dpp4, Dpp7, Dpy19l3, Dram1, Dsc2, DSG1A, Dspp, Dtd2, Dusp19, Dut, Dync2li1, Dynll2, Dynlt3, Dyrk2, Echdc3, Ecm1, Ecscr, Edem1, Ednrb, Eef1akmt2, Eeig2, Efemp2, Efna1, Ehbp1, Lbp, Ehhadh,
Eid1, Eif2b5, Eif3l, Eif4b, Eif4ebp3, Elavl1, Elovl5, Elovl6, Emc1, Eml4, Enc1, Enpp2, Enpp5, Entpd5, Eprs1, Erg28, Ergic1, Erp44, Esrrg, Ethe1, Etnk2, Ets2, Evc, Exoc1, Extl1,
Ezr, F5, Fabp12, Fabp4, Fads1, Fads2, Fahd1, Fam193a, Fam98b-ps1, Fasn, Fbxo21, Fbxo9, Fcgr2b, Fchsd2, Fcnb, Fdft1, Fdxr, Fermt2, Fez2, Fga, Fgf2, Fgfr2, Fgfr3, Fgl1, Fgl2,
Fhl2, Fig4, Filip1l, Fitm2, Fkbp11, Fkbp4, Fkrp, Flvcr2, Fmc1, Fmo1, Fmo3, Fmo5, Fn3krp, Fndc3b, Fndc4, Folr2, Foxc1, Foxh1, Foxo1, Foxp1, Foxp2, Foxq1, Frk, Frzb, Ftcd,
Furin, Fxyd1, Fxyd2, Fxyd5, Fyb1, G3bp2, G6pc2, Gadd45a, Gadd45b, Galnt1, Gamt, Gas5, Gas6, Gask1b, Gbe1, Gbp7, Gchfr, Gck, Gckr, Gclc, Gclm, Gcnt2, Gdf11, Gfra3, Gga2,
Ggact, Ggta1, Gjb2, Gjd3, Gkap1, Glcci1, Glipr1, Gls2, Glud1, Glyat, GM14744, GM20498, GM44505, Gmfg, Gmppb, Gnat1, Gne, Gngt2, Gpld1, Gps1, Gpt, Gpt2, Gpx2, Gramd2b, Greb1l,
Grtp1, Gsap, Gstm1, Gstm2, Gstm4, Gstm7, Gtf2b, Gucy1a1, Gucy2c, Gulo, H19, H2al2l, H6pd, Hacd1, Hacd3, Hagh, Haus4, Hcfc1, Hcfc1r1, Hck, Hdac2, Hectd1, Herc1, Herc3, Hes6,
Hgd, Hmgcs1, Hmmr, Hmox1, Hopx, Hps3, Hrh3, Hsd11b2, Hsd17b10, Hsd17b2, Hsf2, Hsp90b1, Hspa4l, Hspb1, Huwe1, Hyal3, Hyi, Hykk, Hyou1, Ica1, Icam1, Id4, Idh3a, Idi1, Ier3,
IFI211, Ifitm1, Ifitm3, Ifnar1, Ifnar2, Ifngr1, Ifngr2, Ift27, Igf2bp3, Igfbp2, Igfbp3, Igfbp7, Igg-2a, IGHM, Igsf11, Igsf6, Ikbkb, Il1a, Il1b, Il1r1, Il1r2, Il1rn, Il2rg, Il33, Il6st,
Il7, Ildr2, Ilf2, Inhba, Inhbb, Inmt, Ino80c, Insig1, Insig2, Ipo11, Ipp, Iqgap1, Irak3, Irf6, Irx3, Islr, Isyna1, Itgal, Itgb2, Itih4, Itpk1, Jag2, Jak2, Jam2, Junb,
Kank1, Kat14, Kat6b, Kcnj15, Kcnj8, Kcnk5, Kctd9, Kdelr3, Kgd4, Khdrbs3, Khk, Khsrp, Kif12, Kif13a, Kif21a, KIS2, Klf10, Klf4, Klhl2, Kng2, Krt18, Kyat1, Kynu, L2hgdh, Lactb2,
Lamc2, Laptm5, Large1, Larp4b, Lasp1, Lclat1, Lcmt1, Lcn2, Lcp1, Ldaf1, Ldah, Ldhb, Ldhd, Lepr, Letm1, Lgals3, Lgmn, Lhpp, LILRA3, LILRB4A, Lin37, Lipc, Llgl2, Lmtk2, LOC100909491,
LOC100911033, LOC100911506, LOC102548205, LOC102549726, LOC102550246, LOC102550606, LOC102550824, LOC102552369, LOC102554026, LOC102555644, LOC134484068, LOC257642, LOC501038, LOC684841, LOC685590, Lonp2, Lpin2, Lpl, Lrat, Lrp3, Lrp5, Lrpprc, Lrrc8c, Lrtm2, Lsm12,
Lss, Lta4h, Ltbp1, Ltn1, Lurap1l, Lypd1, Lypd8l1, Lyrm1, Lysmd4, Lyst, Lzts3, Maco1, Macrod1, Macrod2, Mafb, Magix, Maoa, Maob, Map2k6, Map3k8, Map4k1, Mapre1, Mapt, Mark3, Mars1,
Masp2, Mbnl2, Mcee, Mcl1, Mcm6, Mcrip2, Mcts2, Mcu, Mdh1, Me1, Me2, Med13, MFAP1B, Mfsd1, Mgam, Mgll, Mgmt, Mgst3, Micu3, Mif, Mims2, Mink1, Mipep, Mknk2, Mmaa,
Mmgt1, Mmp15, Mmp23, Mocs2, Mpdz, Mpeg1, Mpg, Mppe1, Mpped1, Mrpl14, Mrpl15, Mrpl19, Mrpl35, Mrps18a, Ms4a6a, Msi2, Msmo1, Msn, Mst1, Mt2, Mtap, Mtcl2, Mtmr7, Mtmr9, Mturn,
Mup4l1, MUP8, Mvp, Mycbp2, Myd88, Myl9, Mylip, Myo10, Myo18a, Myo1f, Myo5b, Myorg, Mzb1, Mzt2, Nab2, Nacc2, Nampt, Napg, Napsa, Nat8, Nat8f4, Ncaph, Ncf1, Ncf4, NCR3-PS,
Ndrg2, Ndufa5, Ndufb10, Ndufb7, Ndufs3, Ndufv3, Nectin3, Negr1, Nek1, Nek6, Neurl3, Nfam1, Nfat5, Nfib, Nfkb1, Nfkb2, Nfkbiz, Nid2, Nim1k, Ninj2, Nipbl, Nmrk1, Nnmt, Noct, Nol3,
Nox4, Np4, Npdc1, Npl, Nqo1, Nr1d2, Nr2f2, Nr2f6, Nrep, Nsd3, Nthl1, Ntpcr, Nudt12, Nudt14, Nudt3, Nupr1, Nus1, Obp3, Ocel1, Olr1, Olr59, Oplah, Orai3, Orc5, Omd, Orm1,
Ormdl3, Osbpl11, Otc, Otulinl, P2rx7, P2ry14, Pabpc1, Pabpc1l2a, Pabpc4, Palm2akap2, Pals1, Pamr1, Papss2, Paqr7, Pcbp2, Pcdh17, Pcdh18, Pclaf, Pcnx4, Pcolce, Pcsk5, Pcsk6, Pcsk9, Pdap1, Pdcd6ip,
Pdgfra, Pdgfrb, Pdia4, Pdk2, Pdk4, Pdlim5, Perp, Pet100, Pex11a, Pex16, Pex19, Pex5, Pfdn6, Pgap1, Pglyrp1, Pgpep1, Phlda1, Phldb2, Pigy, Pik3ap1, Pik3c2g, Pkdcc, Pla1a, Pla2g15, Pla2g2a,
Pla2g4a, Plau, Plaur, Plcb1, Plek, Plekha3, Plekhh1, Plod2, Plpp5, Plppr3, Pls3, Plscr1, Plxnb1, Pm20d1, Pm20d2, Pmepa1, Pnkd, Pnrc2, Ppard, Ppargc1b, Ppdpf, Ppfibp2, Ppia, Ppic, Ppif,
Ppm1b, Ppm1k, Ppox, Ppp1r14a, Ppp1r15b, Ppp1r3b, Ppp1r9b, Ppp2r1b, Ppp2r2b, Ppp2r3a, Ppp2r5e, Prcd, Prcp, Prep, Prkaca, Prkce, Prkci, Prnp, Prodh1, Prorp, Proser2, Prrc2c, Prss23, PRSS43, Psat1,
Psmb10, Psmc6, Psmd11, Psmd5, Psmd9, Psme4, Psmf1, Ptgr1, Ptgs1, Ptk2b, Ptms, Ptpa, Ptpn1, Ptpn18, Ptpn2, Ptpn3, Ptprc, Ptprd, Ptprf, Pum1, Pus7l, Pxylp1, Qdpr, Qng1, Qpct,
Qprt, Qsox1, R3hdm2, Rab30, Rab40b, Rab4a, Rac2, Racgap1, Rad23a, Ralgps2, Ramp2, Rasl12, Rassf3, Rassf8, Ratnp-3b, Rb1, Rbfa, Rbfox2, Rbm27, Rbms3, Rcbtb2, Rcn1, Rdx, Reck, Reep1,
Reg3b, Relb, Rev1, Rfc4, Rfx7, Rgs10, Rgs16, Rgs2, Rgs4, Rgs5, Rhbdf2, Rhobtb1, Rhobtb3, Rhoc, Rig1, Ripk3, Rmdn2, Rnaseh2c, Rnd1, Rnf144a, Rnf26, Rnps1, Rora, Rpa1, RT1-Da,
RT1-Db1, Rtn4rl1, Runx1, S100a6, S100a8, S100a9, S1pr1, S1pr2, Sar1a, Sarm1, Sass6, Sbno2, Scarb1, Scg2, Scgb1c1, Scly, Scnm1, Sco1, Sdf2l1, Sdr42e1, Sds, Sdsl, Sec11c, Selenbp1, Selenoi,
Sell, Sema3c, Sema3d, Sema4a, Sema4g, Serpina11, Serpina3n, Serpina7, Serpinb1a, Serping1, Setd5, Sez6, Sfxn5, Sh2d4a, Sh3bgr, Sh3glb1, Shisa3, Shkbp1, Sigirr, Sigmar1, Sik2, Sirpa, Slc11a2, Slc13a3, Slc13a4,
Slc13a5, Slc15a3, Slc16a13, Slc16a6, Slc17a4, Slc18a1, Rfc1, Slc1a4, Slc22a23, Slc22a8, Slc23a2, Slc25a1, Slc25a15, Slc25a17, Slc25a21, Slc25a44, Slc25a48, Slc26a1, Slc29a1, Slc2a2, Slc2a5, Slc33a2, Slc35a1, Slc37a4, Slc39a14,
Slc39a4, Slc39a8, Slc3a1, Slc41a1, Slc41a2, Slc44a1, Slc45a3, Slc46a1, Slc4a2, Slc4a4, Slc5a12, Slc6a4, Slc6a6, Slc7a1, Slc7a7, Slc9a6, Slco1a4, Slco1a6, Slco1b2, Slf2, Slirp, Sltm, Smagp, Smarca2, Smc4,
Smlr1, Smoc1, Smtnl2, Smyd2, Snap23, Snapc2, Snrnp200, Snrpb2, Snrpd1, Snx10, Snx11, Snx5, Socs3, Sod2, Sod3, Sorbs1, Sord, Sowahb, Sowahc, Spats2l, Spc24, Spc25, Spidr, Spink1, Spire1,
Spon2, Spsb4, Sptbn2, Sqle, Sqor, Srgn, Srpk2, Srpx, Srsf6, St3gal4, St6gal1, St6galnac2, Stab2, Stac3, Stap2, Stard10, Stard5, Stat3, Stbd1, Steap3, Steap4, Stil, Stim1, Sting1, Stom,
Stt3a, Stx3, Dst, Sult2b1, Svil, Sybu, Syngr1, Tafa2, Tbc1d14, Tbc1d15, Tbc1d2, Tbc1d31, Tbl1x, Tbl1xr1, Tcf19, Tcf7l2, Tent4a, Tex2, Tfec, Tfpi, Tfr2, Tgfa, Thbd, Thoc2, Thrb,
Tifa, Timm10b, Timp1, Timp2, Tinagl1, Tiparp, Tjp3, Tk1, Tkfc, Tln2, Tlr1, Tlr2, Tlr8, Tm6sf1, Tmed3, Tmed5, Tmem140, Tmem161b, Tmem218, Tmem223, Tmem238, Tmem273, Tmem33, Tmem37, Tmt1b,
Tnfaip2, Tnfaip3, Tnfaip8l2, Tnfrsf11b, Tnfrsf14, Tnfrsf1a, Tnfrsf21, Tob2, Tom1l2, Tom1l3, Tomt, Tp53i11, Tpmt, Trak1, Trim2, Trim23, Trim24, Trim3, Trpm4, Tsku, Tspan12, Tspo, Tspyl4, Ttbk2, Ttc36,
Tuba4a, Tubb1, Tubb2a, Tubb4b, Tusc3, Tut4, Twnk, Tyrobp, Uba6, Ubash3a, Ube2c, Ube2d1, Ube2g2, Ube2k, Ube2q2, Ube3al1, Ube4a, Ubn1, Ubox5, Ubr2, Ubxn2a, Ugcg, Uggt1, Ugt2b34l1, Unc93b1,
Upp1, Uqcc2, Urad, Uri1, Usp2, Usp38, Vav1, Vcl, Vim, Vipr1, Vopp1, Wars1, Wasl, Wbp4, Wfdc21, Wiz, Wsb1, Xiap, Xk, Xpnpep2, Xpnpep3, Xpo7, Xylb, Yars1, Zbtb20,
Zbtb5, Zc3h12a, Zfhx3, Zfhx4, Zfp512b, Zfp655, Zfp800, Zfp933, Zmiz2, ZNF25, ZNF436, ZNF638, Znrf1, Zswim8
